Gene list: CPC002 HA1E 24H-gliquidone-10.0
Species: Homo sapiens
Database: Enrichr library LINCS L1000 Chem Pert
Set type: genes differentially expressed after treatment with a drug or compound
Resource: https://clue.io/

Up-regulated or higher (81):
ACD, ADRA1A, AGL, ARID4B, BRD3OS, CALY, CCND2, CDC14B, CEP76, CHAC1, CPD, CTNNAL1, CUL4B, CUL5, CXCR4, CYP2E1, DEFB1, DNAJB4, DNMT1, DUSP14, ENPP1, ETS1, FBLN2, GGTLC1, GMNN,
GUF1, HACL2, HMGA2, HNRNPH2, HTR5A, HUNK, HUS1, IDUA, IGF1R, IGHM, IL16, IMPG1, ITGB1BP1, JPT2, KDM4A, KIAA0753, KLHL9, LDLRAP1, LRTM1, NPEPL1, NPR1, NRXN2, NUDT9, PATJ, PCBD1,
PCNA, PDE4DIP, PGAM1, PHKA1, PKLR, POU3F2, PPP1CA, PRAF2, RBKS, REEP4, RNF167, RPA1, RREB1, SCYL3, SFRP1, SOX11, SPDL1, SPICE1, TAPBPL, TBC1D1, TCEAL4, TCF3, TM4SF1, TXNRD1, UBR7,
WNT7A, WSB1, WSB2, XK, XPNPEP1, YME1L1

Down-regulated or lower (58):
ADCY2, ADM, AGAP2, AKR1C1, ANO10, AP1M2, ARHGAP25, ARHGAP35, ARID1A, ATF7IP, ATP7A, ATXN7L1, AURKA, B4GALT7, BCR, BTC, C6orf62, CACTIN, CEP135, CEP83, CIB2, COL8A1, CPS1, CPS1-IT1, CSH1,
CSPG4, DENR, DEPDC5, DEXI, DHRS2, DPYD, DPYSL4, DR1, DSCR4, EHD1, EPHA7, ESS2, FAM163A, FXR1, GATA3, GSDME, HCG4B, HHEX, IGFBP1, IKBKB, IKBKE, ILK, KLHL22, MAGEB2, MELK,
NMT1, PRB1, PSMC6, PTGS1, PTK2B, QTGAL, RALGDS, SIRT5
